Organism: Homo sapiens
Source: BioGRID ORCS
Library: Brunello (human) (CRISPRn, knockout, Cas9)
Format: Pool, positive selection
Genes scored: 19362
Analysis: Z-score based on MAGECK score
Hit criterion: Score.1 (ZLFC) > 1.54
Study: Carnevale J (2022), PMID 36002574

Hits (707):
CBLB TMEM222 ELOB CDKN1B CD8A DGKA SOCS1 PPP6C DGKZ IRF2BP2 MEF2D CD5 TBL1XR1 DUSP4 FIBP TNFAIP3 RASA2 UBASH3A SMARCB1 RPRD1B TNIP1 SCARF2 ARIH2 B3GNT2 C2orf68
COL16A1 PCBP2 GAL3ST3 ARID1A PCDH10 CFLAR INS-IGF2 DHRS13 HSPA1A H3C1 AGO1 IKBKE RBMXL2 TFB1M ZNF655 BIRC6 ICAM1 GOLPH3 LRRC19 FAM228B VPS37D TMPRSS12 CDH10 NDUFB11 CYC1
SLC6A14 RNF122 SOX4 ZFP36L1 NDUFB10 FGF13 NMT2 ZC3H12A SNX31 YARS2 TGFB2 EFCC1 REG1A NMT1 RNF7 CYRIB ARHGEF1 PTPN2 UTRN UBA6 CDK5R1 CCL17 NFATC1 KIAA1549L ISCA2
ENDOG GREM1 NABP2 OR52L1 PDCL MRPL17 VCPKMT TARP CST11 PNPLA7 IGSF22 PCDHB16 MED13 MYL1 MRPS15 MSRB2 NDUFAF3 COX5B CLEC5A DCUN1D3 B3GNT3 NDUFC2-KCTD14 EPC1 HOXD13 FEM1A
EHBP1L1 USP17L30 USP4 COL8A2 EFCAB3 GNA13 ARTN PCGF1 SLC38A3 PPIL6 HEXIM1 TRA2A LMLN TAF7L SMARCC1 IHO1 WNT5A KRTAP16-1 IPO8 RBFOX1 LTB MXD4 OR4D9 PLEKHB1 OR10G2
ESYT3 ARMCX1 BHLHE40 MFGE8 CABP4 PAQR9 KRTAP27-1 PPIAL4F BRD9 PROK2 REPIN1 RTP2 C17orf100 AMZ1 IKZF3 PRXL2C RIPK3 PCF11 ABHD2 UBE2E1 SIGLECL1 C11orf58 TAPBPL OR5B2 TXLNA
CT47A9 MRPL16 ATP8B4 ZNF808 SLC22A9 WNT3 FPR1 CPLANE2 MST1R DSTYK LYAR NDUFS2 HS3ST2 MRPL57 MAGEA12 GLT8D1 CARD17P NonTarget.CTRL65 ARHGAP42 STRA6 FAM194C EPHA3 CTAG1B PATL1 STUM
GGACT LMTK3 AMPD2 DPYD RBP1 AACS RGS16 FAM209A ARHGEF3 MSGN1 SLC17A2 AKAP1 NIPAL3 EHMT2 NEB XKR9 CT47A4 LIMD2 PAF1 ATAD3A SYDE1 CHIC2 ING4 CDK12 DDA1
PRDM16 OR4C12 HIVEP2 MEFV PAOX DNMT3A CAPN1 CNPY2 LTV1 BPIFB6 PPTC7 ZNF677 HGC6.3 SH3TC2 CD1D RAB23 BCL6 DMRTA2 OR10G3 CAPN5 STAR TRIM11 CUL5 PUM1 LAPTM5
PROKR2 DLL1 WASF2 NECAB2 FOLR1 SLC25A38 HHATL MRPL28 SOD1 EN1 TAFA3 THBS3 COX10 CLASP2 NCKAP1L TESMIN RHPN1 VEZF1 NXT2 ARHGEF2 RAPGEF4 NCKIPSD SLC40A1 ITM2A RTL9
CWC27 NAALADL1 SEMA3D CCDC184 ASB13 LY6D KDM2B SP140 CXADR LRRC26 ZNF501 ARHGEF4 ZNF582 CABLES1 SLA ANKRD13A NonTarget.CTRL134 MRPL44 COIL EVA1B NCKAP5L GADD45A B3GALT5 MRPS10 EEIG1
NDUFC1 NR2F1 PMEPA1 TMEM161A PLCH1 RTL8A RAB4B FNDC5 ZNF557 GPR78 TMEM120A OR6C2 DDIT4L S1PR4 FUBP1 GHSR LAMA3 EMX1 FGF16 PLK3 KCNE5 CACFD1 PHF21A KRTCAP3 TIAM2
MTPN MSANTD1 NUPR1 ADI1 NACC2 UBE2F TM4SF4 NDUFA2 GLB1L2 FAHD1 PMP22 CDK20 CYB5D2 OR10K1 PERM1 FGF6 LOC100652758 SERPINA11 TRIM72 C2orf72 RASL12 CPXM2 SERTM1 KAZALD1 TTBK1
IL6R ABCC3 PDE3A UCHL5 DNAH5 TNFRSF6B CSNK1G2 RAB11FIP5 SCO2 TEX12 FAM169BP CD8B RPS4Y2 HSD17B10 SLC22A14 TSKU ZNF711 ATP5PD ACAA1 HTR1A ADNP2 ZNF354A HSFY2 LCE3D FNDC3B
CASR MACROH2A2 GTPBP8 CNTF GLI3 B4GALT3 SLA2 MAPK10 NUDCD2 NLRP13 UBR5 EML1 SLC25A1 PIGP TGFBR1 VTN HIGD1A PCBP4 PPIG RNPC3-DT UBR3 BABAM1 CD300LB NEUROG3 OR52I2
NDUFB6 RFC1 MRPL55 HHLA2 GLRX UBQLN1 XIRP2 BLVRB ANO10 LILRB2 PZP HLA-DRA CSMD1 ZNF595 DRC9 AURKAIP1 PAK6 CXCL14 LPCAT2 CLIP2 PICK1 RFTN1 DIPK2A MRPL13 MGME1
OR11H1 ANKRD60 EDC4 ZNF320 GJB3 RAD51AP2 COL2A1 TNN INTS2 RMI2 ACAD10 CCDC77 RFLNA LAMA5 ADAMTS2 UNC13D CD1E CCR4 EFCAB11 CFAP97 GADD45G LPCAT1 C3AR1 DDHD1 ZNF728
SH3TC1 EPCIP NRSN2 ADAR CIB1 HOXA5 FOXL1 STRADB ZNF599 CYGB TEX56P MOXD1 ARID1B SUCNR1 MAP2K5 CA12 OR2M5 ABCC10 TMEM212 SMCP DTX3 OPN1MW2 ENAH FCHSD1 TINAGL1
AKNA ALG8 PRAC2 HCN1 CFAP52 ZSCAN5A DPYSL2 ANKRD28 SMAD6 CLEC9A CAMK2N1 COPS8 PIK3AP1 PTMS B4GALT5 OR5P2 PTPN3 LHFPL3 ARHGEF15 MBP DUSP19 HERC6 KLK5 AMACR FIGN
LDLRAD4 RAB32 MICALL1 GMNC PRSS53 SLC50A1 AOPEP CYSTM1 RNF5 PDIK1L SYNCRIP LANCL3 ENO4 ADAMDEC1 MTCL3 ZDHHC1 HCLS1 WDR54 UBE2N MTRNR2L4 TOP2B PLA2G5 ZNF786 BBC3 TPSG1
MSR1 SBNO2 FAM20C SRGAP2 RFPL3 KIF21B FAM219A TUBA8 SCNN1A PCDHGB2 HCST GJC1 UBE2QL1 NUDT11 CMTM1 ABAT LZTR1 ZNF705D MRPL53 ZBTB7A WNT5B TNFAIP2 TCERG1L LPO GABRR2
INHA LPAR5 CITED4 TSLIG2 MUCL1 KLRF2 TESPA1 SRXN1 SAMD11 SNN KIAA1958 HAGH KHSRP MTRF1L OTUD7A CCNI2 HS1BP3 AQP10 IGFBP6 MBD3L5 SLC5A4 H2AC20 CBFA2T3 ZNF714 HINT3
RSPO1 RBAK SPON1 LIN28A L2HGDH HLA-B DCAF12L2 SIPA1 MCUR1 HES3 ARK2N MALRD1 CTNNB1 ZNF543 MCF2L UPF3A ORAI3 CLPSL2 ABHD18 TBC1D10B PYHIN1 GNB2 ADD3 LPAR6 TUBGCP6
UQCRC1 TMEM45B FAM110C AGGF1 BTG4 HYCC1 GRXCR1 H4C11 ANTXR2 PCDHB2 TNS2 CORO1A IGSF9 ABLIM2 TBXA2R HRCT1 SLC9A3 GPR173 ECHDC3 DHX30 APOBEC4 NDUFA10 CACNG1 CENPF STX16
NUFIP2 C15orf61 NECAB1 TMPRSS11A ACSM2B MRPL35 SYNPO PAN3 TXN2 ADAMTSL2 COX5A ETFA IQGAP1 NCR3 MTA3 RCCD1 LRPAP1 LRIT1 ZNF718 RAP2A FOXL2NB WFDC6 PCED1A MSRB1 SF3B4
GNA11 CDH15 OSBPL9 APOBEC3A TPM2 FCHO2 NonTarget.CTRL67 ZSCAN31 RGS17 NDUFS8 ANO8 LIM2 NDUFV1 CHD6 SUPT20HL2 LINC01619 UBE2Z COPS2 PI16 TCF3 CSTF1 ZDBF2 HMX1 IFT81 H4C7
OR2L13 PVRIG FBXO30 KCNB1 EPS8L2 NEUROG1 NDUFB2 ELF3 LFNG ALDH4A1 LCE3C COQ5 C8B KLHL26 TNS3 TOMM70 MC2R SMIM10L1 DPY19L1 FAM222A A2ML1 ZMYM4 LALBA PIP4K2C KDF1
PPP1R3A PLXNC1 TMEM87B TMPPE LDOC1 ADCY7 SOX30 SLC2A7 RTN1 DNAAF8 FNDC9 TNIP2 FATE1 SLC17A6 ADGRF5 NAT1 TMEM237 AHDC1 KIF21A ISYNA1 SEPTIN6 NTN1 TSGA10IP ZFYVE28 TGFA
AZI2 RNF208 CLEC1A MIR205HG PLA2G12B MYO18B NonTarget.CTRL233

Screen: Increased T-cell proliferation in Primary T-cells
KO of the hit gene results in enrichment in a highly dividing T-cell population compared to a non-highly dividing population in response to stimulation of proliferation
Cells: Primary T-cells (T cell)
Setup: Timecourse, 17 Days
Phenotype: cell proliferation
